Gene set: BRD-K07079548_-666_HEPG2_6.0_h_10.0_um
Species: Homo sapiens
Database: Harmonizome dataset LINCS L1000 CMAP Signatures of Differentially Expressed Genes for Small Molecules
Set type: small molecule perturbation
Association: gene-small molecule associations by differential expression of gene following small molecule perturbation
Measurement: gene expression by L1000 assay

Increased expression (38):
- 1060P11.3
- AGTR1 (angiotensin II receptor type 1)
- AMIGO2 (adhesion molecule with Ig like domain 2)
- APOD (apolipoprotein D)
- ATP8A1 (ATPase phospholipid transporting 8A1)
- BST2 (bone marrow stromal cell antigen 2)
- CCL18 (C-C motif chemokine ligand 18)
- CCL8 (C-C motif chemokine ligand 8)
- CEP57 (centrosomal protein 57)
- CLIC4 (CLIC family member 4)
- COL10A1 (collagen type X alpha 1 chain)
- CRISP3 (cysteine rich secretory protein 3)
- DDIT4 (DNA damage inducible transcript 4)
- HERPUD1 (homocysteine inducible ER protein with ubiquitin like domain 1)
- HMOX1 (heme oxygenase 1)
- IFIT3 (interferon induced protein with tetratricopeptide repeats 3)
- IGHM (immunoglobulin heavy constant mu)
- IKZF1 (IKAROS family zinc finger 1)
- KRT6B (keratin 6B)
- LPIN1 (lipin 1)
- MAP7 (microtubule associated protein 7)
- MCOLN1 (mucolipin TRP cation channel 1)
- MFAP5 (microfibril associated protein 5)
- MICAL2 (microtubule associated monooxygenase, calponin and LIM domain containing 2)
- NTS (neurotensin)
- OAS1 (2'-5'-oligoadenylate synthetase 1)
- PDE4DIP (phosphodiesterase 4D interacting protein)
- PLAAT4 (phospholipase A and acyltransferase 4)
- RRAGD (Ras related GTP binding D)
- SIGLEC1 (sialic acid binding Ig like lectin 1)
- SLAMF7 (SLAM family member 7)
- SLC16A6 (solute carrier family 16 member 6)
- SNAI2 (snail family transcriptional repressor 2)
- SORBS2 (sorbin and SH3 domain containing 2)
- ST6GALNAC5 (ST6 N-acetylgalactosaminide alpha-2,6-sialyltransferase 5)
- TM4SF1 (transmembrane 4 L six family member 1)
- TPD52 (tumor protein D52)
- XAF1 (XIAP associated factor 1)

Decreased expression (37):
AGT, ALOX5AP, ASS1, BEX1, C1QL1, CA2, COL3A1, CSRP2, CX3CR1, FABP1, FCGBP, GJA1, GPX3, HAL, HLA-DQA1, ID3, ID4, ITM2C, KCTD12, KRT13, LTBP1, MATN2, MECOM, NFKBIA, NREP,
PLA2G2A, PMP2, RGS1, SERPINF1, SOX4, SYBU, TACC2, TNFRSF21, TNFSF10, TNNC1, TNNT1, WWTR1
